# CPC007 A549 24H-cid 755673-10.0

Organism: Homo sapiens
Source: Enrichr library LINCS L1000 Chem Pert
Set type: genes differentially expressed after treatment with a drug or compound
Resource: https://clue.io/

Up-regulated or higher (42):
ACTB, ADRA1A, APAF1, ART3, ASCC1, ASGR2, BCL7C, BOP1, C1orf116, CA6, CAPN6, CCL5, CCND2, CCT8, CST6, DRD3, DYNLL1, FBLN1, FTSJ1, GAR1, HERC6, HSPG2, ILK, INKA2, IRF5,
ITIH3, KCNK5, MAU2, ME2, MTERF3, NABP1, NTRK2, ODR4, P4HA2, PLEKHH3, PPIB, RAB27A, REX1BD, RTN2, SZRD1, TACC2, URI1

Down-regulated or lower (53):
AASS AKAP13 ALDOB ANKRD12 AP1S1 AP1S2 ARHGAP33 ARMH3 ATN1 ATP2C1 BMP7 BRCA2 CA5BP1 CALM1 CAPRIN1 CARTPT CASKIN2 CD40 CD81 CDKN2A CLN3 COPZ1 CUL9 CXXC1 DIMT1
DRD1 FOXF1 GOLGA2 GUCY1B1 GUCY1B2 HBB HBS1L HMOX1 HUS1 ITGA2 KAT2B KDM3A LST1 NAV2 NOX1 NPAS2 PGM1 POU5F1P4 PPIG PPP1R17 PRKCQ STK10 TAF6 TBC1D1 TLCD3A
WSB1 XIST ZC3H7B
